Gene list: CPC019 VCAP 24H-BRD-K08448573-10.0
Species: Homo sapiens
Database: Enrichr library LINCS L1000 Chem Pert
Set type: genes differentially expressed after treatment with a drug or compound
Resource: https://clue.io/

Up-regulated or higher (57):
- ABCA5 (ATP binding cassette subfamily A member 5)
- ACO2 (aconitase 2)
- ADD3 (adducin 3)
- ADH5 (alcohol dehydrogenase 5 (class III), chi polypeptide)
- ADRA2A (adrenoceptor alpha 2A)
- AKT1 (AKT serine/threonine kinase 1)
- ALMS1 (ALMS1 centrosome and basal body associated protein)
- AOX1 (aldehyde oxidase 1)
- AP3S2 (adaptor related protein complex 3 subunit sigma 2)
- APEH (acylaminoacyl-peptide hydrolase)
- ASCL1 (achaete-scute family bHLH transcription factor 1)
- ASMT (acetylserotonin O-methyltransferase)
- ASRGL1 (asparaginase and isoaspartyl peptidase 1)
- BET1 (Bet1 golgi vesicular membrane trafficking protein)
- CDHR1 (cadherin related family member 1)
- CDKN2D (cyclin dependent kinase inhibitor 2D)
- CEP72 (centrosomal protein 72)
- CTBP2 (C-terminal binding protein 2)
- CTF1 (cardiotrophin 1)
- CYP2W1 (cytochrome P450 family 2 subfamily W member 1)
- DOCK6 (dedicator of cytokinesis 6)
- DSG2 (desmoglein 2)
- ERLIN1 (ER lipid raft associated 1)
- GCAT (glycine C-acetyltransferase)
- GRID2 (glutamate ionotropic receptor delta type subunit 2)
- GTSE1 (G2 and S-phase expressed 1)
- HEY1 (hes related family bHLH transcription factor with YRPW motif 1)
- HNRNPA3 (heterogeneous nuclear ribonucleoprotein A3)
- HSD17B11 (hydroxysteroid 17-beta dehydrogenase 11)
- IDH3A (isocitrate dehydrogenase (NAD(+)) 3 catalytic subunit alpha)
- INO80B (INO80 complex subunit B)
- ITGA8 (integrin subunit alpha 8)
- ITPR1 (inositol 1,4,5-trisphosphate receptor type 1)
- ITSN2 (intersectin 2)
- JMJD7 (jumonji domain containing 7)
- JPT2 (Jupiter microtubule associated homolog 2)
- JUN (Jun proto-oncogene, AP-1 transcription factor subunit)
- MAIP1 (matrix AAA peptidase interacting protein 1)
- MVB12B (multivesicular body subunit 12B)
- NAXD (NAD(P)HX dehydratase)
- NPHS2 (NPHS2 stomatin family member, podocin)
- OGFOD1 (2-oxoglutarate and iron dependent oxygenase domain containing 1)
- OSBPL7 (oxysterol binding protein like 7)
- P2RY14 (purinergic receptor P2Y14)
- P2RY2 (purinergic receptor P2Y2)
- PPARG (peroxisome proliferator activated receptor gamma)
- PPP1CA (protein phosphatase 1 catalytic subunit alpha)
- PTPRJ (protein tyrosine phosphatase receptor type J)
- RBCK1 (RANBP2-type and C3HC4-type zinc finger containing 1)
- RBM15B (RNA binding motif protein 15B)
- RRP8 (ribosomal RNA processing 8)
- SNCA (synuclein alpha)
- SORBS3 (sorbin and SH3 domain containing 3)
- STX1A (syntaxin 1A)
- STXBP2 (syntaxin binding protein 2)
- TALDO1 (transaldolase 1)
- TANC2 (tetratricopeptide repeat, ankyrin repeat and coiled-coil containing 2)

Down-regulated or lower (51):
- NOP14-AS1 (NOP14 antisense RNA 1)
- ACTR5 (actin related protein 5)
- FTCD (formimidoyltransferase cyclodeaminase)
- TRAM2 (translocation associated membrane protein 2)
- DDOST (dolichyl-diphosphooligosaccharide--protein glycosyltransferase non-catalytic subunit)
- CHMP6 (charged multivesicular body protein 6)
- FOLH1 (folate hydrolase 1)
- CIAO3 (cytosolic iron-sulfur assembly component 3)
- ZNF862 (zinc finger protein 862)
- OXCT1 (3-oxoacid CoA-transferase 1)
- APOC4 (apolipoprotein C4)
- AMD1 (adenosylmethionine decarboxylase 1)
- ELK4 (ETS transcription factor ELK4)
- ZNF91 (zinc finger protein 91)
- DUSP3 (dual specificity phosphatase 3)
- BCL6 (BCL6 transcription repressor)
- GABRG2 (gamma-aminobutyric acid type A receptor subunit gamma2)
- DEGS1 (delta 4-desaturase, sphingolipid 1)
- TPD52L2 (TPD52 like 2)
- ANKRD2 (ankyrin repeat domain 2)
- CASP3 (caspase 3)
- FERMT2 (FERM domain containing kindlin 2)
- ANKRD36BP2 (ankyrin repeat domain 36B pseudogene 2)
- ADAM5 (ADAM metallopeptidase domain 5 (pseudogene))
- BCAR3 (BCAR3 adaptor protein, NSP family member)
- C8A (complement C8 alpha chain)
- CDC16 (cell division cycle 16)
- CES3 (carboxylesterase 3)
- ARL1 (ARF like GTPase 1)
- EIF4EBP1 (eukaryotic translation initiation factor 4E binding protein 1)
- C6orf62 (chromosome 6 open reading frame 62)
- KIFBP (kinesin family binding protein)
- ADGRA2 (adhesion G protein-coupled receptor A2)
- MYL9 (myosin light chain 9)
- H2BC5 (H2B clustered histone 5)
- DSP (desmoplakin)
- TIMM17B (translocase of inner mitochondrial membrane 17B)
- STAT5B (signal transducer and activator of transcription 5B)
- SATB1 (SATB homeobox 1)
- ESRRA (estrogen related receptor alpha)
- CNOT4 (CCR4-NOT transcription complex subunit 4)
- DDX5 (DEAD-box helicase 5)
- ATP6V1D (ATPase H+ transporting V1 subunit D)
- TGFBR2 (transforming growth factor beta receptor 2)
- PIP4K2B (phosphatidylinositol-5-phosphate 4-kinase type 2 beta)
- EED (embryonic ectoderm development)
- PSME2 (proteasome activator subunit 2)
- GUCY1A2 (guanylate cyclase 1 soluble subunit alpha 2)
- CD46 (CD46 molecule)
- GRK3 (G protein-coupled receptor kinase 3)
- APC2 (APC regulator of Wnt signaling pathway 2)
